Organism: Homo sapiens
Source: Harmonizome dataset Tahoe Therapeutics Tahoe 100M Perturbation Atlas
Set type: drug perturbation
Association: gene-drug perturbation associations by differential expression of gene following drug perturbation
Measurement: gene expression by RNA-seq

Increased expression (100):
FAT1, GOLGA4, PABPC1, NDRG1, GAPDH, SLC7A11, TXNIP, DSPP, LMO7, PTEN, LDHA, GPRC5A, EEF2, SLC12A2, P4HA1, EZR, RNF43, EREG, PKM, TNFRSF10B, KDM7A, MACF1, DSCAM, AKAP9, BIRC6,
ATXN1, ITGA6, MED13L, ESYT2, FAM13A, NCOR1, VEGFA, BTBD9, RBPJ, TNS4, MON2, CD46, MDM2, ABHD2, NEBL, USP34, CEMIP, OGA, LOC112694756, RBM39, ANKRD17, CDH17, PTBP3, ITPRID2, SETD5,
NF1, KIF5B, MBNL2, SEC31A, VMP1, UBE2H, MUC6, HSD17B12, TXNRD1, UBA6, TPD52, HNRNPA1, TRIM2, GSK3B, FBXW7, AREG, GCC2, ZNF292, SRRM2, KLF3, DERA, MED13, RALGAPA1, KMT2C, PAN3,
ARHGAP5, KDM2A, PICALM, SSR1, ZFAND3, GPCPD1, BRWD1, USP6NL, HELZ, CDK19, PRAG1, TGFBR2, TBC1D5, RNF145, NFIA, GFPT1, TMF1, FHIP1A, ZNF654, PPARG, ZFC3H1, SNX13, SBF2, CDC42BPA, UBR2

Decreased expression (100):
- NPSR1 (neuropeptide S receptor 1)
- HSPA5 (heat shock protein family A (Hsp70) member 5)
- PTMA (prothymosin alpha)
- TMSB10 (thymosin beta 10)
- HSP90AA1 (heat shock protein 90 alpha family class A member 1)
- HSP90B1 (heat shock protein 90 beta family member 1)
- VCL (vinculin)
- CD55 (CD55 molecule (Cromer blood group))
- AHNAK (AHNAK nucleoprotein)
- SLC35F3 (solute carrier family 35 member F3)
- NALF1 (NALCN channel auxiliary factor 1)
- RPLP1 (ribosomal protein lateral stalk subunit P1)
- GMDS (GDP-mannose 4,6-dehydratase)
- ALCAM (activated leukocyte cell adhesion molecule)
- GRIN2B (glutamate ionotropic receptor NMDA type subunit 2B)
- ACTG1 (actin gamma 1)
- FHIT (fragile histidine triad diadenosine triphosphatase)
- RPL35A (ribosomal protein L35a)
- RPS6 (ribosomal protein S6)
- TPT1 (tumor protein, translationally-controlled 1)
- RPS8 (ribosomal protein S8)
- PITPNC1 (phosphatidylinositol transfer protein cytoplasmic 1)
- SLCO1B3-SLCO1B7 (SLCO1B3-SLCO1B7 readthrough)
- RPL23 (ribosomal protein L23)
- LAMA4 (laminin subunit alpha 4)
- PSD3 (pleckstrin and Sec7 domain containing 3)
- EGFR (epidermal growth factor receptor)
- ONECUT3 (one cut homeobox 3)
- PDE4D (phosphodiesterase 4D)
- HNRNPA2B1 (heterogeneous nuclear ribonucleoprotein A2/B1)
- RNF217 (ring finger protein 217)
- RAD51B (RAD51 paralog B)
- RPS19 (ribosomal protein S19)
- PTPRB (protein tyrosine phosphatase receptor type B)
- RPL37A (ribosomal protein L37a)
- IER3 (immediate early response 3)
- IMMP2L (inner mitochondrial membrane peptidase subunit 2)
- RPL36 (ribosomal protein L36)
- MAML3 (mastermind like transcriptional coactivator 3)
- RPL34 (ribosomal protein L34)
- BCAT1 (branched chain amino acid transaminase 1)
- RPL9 (ribosomal protein L9)
- HMGB1 (high mobility group box 1)
- LSAMP (limbic system associated membrane protein)
- GREB1L (GREB1 like retinoic acid receptor coactivator)
- EXOC4 (exocyst complex component 4)
- PPP3CA (protein phosphatase 3 catalytic subunit alpha)
- NRXN3 (neurexin 3)
- ARHGAP6 (Rho GTPase activating protein 6)
- PCDH9 (protocadherin 9)
- DENND1A (DENN domain containing 1A)
- RPS12 (ribosomal protein S12)
- MAML2 (mastermind like transcriptional coactivator 2)
- HERPUD1 (homocysteine inducible ER protein with ubiquitin like domain 1)
- PTPRK (protein tyrosine phosphatase receptor type K)
- PHLDB2 (pleckstrin homology like domain family B member 2)
- RPS20 (ribosomal protein S20)
- CCSER1 (coiled-coil serine rich protein 1)
- B4GALNT3 (beta-1,4-N-acetyl-galactosaminyltransferase 3)
- SOX4 (SRY-box transcription factor 4)
- RPL31 (ribosomal protein L31)
- POF1B (POF1B actin binding protein)
- TUBB (tubulin beta class I)
- NAP1L1 (nucleosome assembly protein 1 like 1)
- RPS27A (ribosomal protein S27a)
- RPS2 (ribosomal protein S2)
- MTAP (methylthioadenosine phosphorylase)
- POU2F1 (POU class 2 homeobox 1)
- RPS24 (ribosomal protein S24)
- CCND1 (cyclin D1)
- CATSPERB (catsper channel auxiliary subunit beta)
- CFAP44 (cilia and flagella associated protein 44)
- NAB1 (NGFI-A binding protein 1)
- KRT18 (keratin 18)
- ZSWIM6 (zinc finger SWIM-type containing 6)
- DIAPH3 (diaphanous related formin 3)
- HNRNPAB (heterogeneous nuclear ribonucleoprotein A/B)
- F3 (coagulation factor III, tissue factor)
- WWOX (WW domain containing oxidoreductase)
- EXT1 (exostosin glycosyltransferase 1)
- RPS27 (ribosomal protein S27)
- GPR39 (G protein-coupled receptor 39)
- MYH14 (myosin heavy chain 14)
- DCBLD2 (discoidin, CUB and LCCL domain containing 2)
- VCAN (versican)
- RABGAP1L (RAB GTPase activating protein 1 like)
- S100A6 (S100 calcium binding protein A6)
- SUPT3H (SPT3 homolog, SAGA and STAGA complex component)
- AGR2 (anterior gradient 2, protein disulphide isomerase family member)
- PRKDC (protein kinase, DNA-activated, catalytic subunit)
- ECT2 (epithelial cell transforming 2)
- RPL27 (ribosomal protein L27)
- YBX1 (Y-box binding protein 1)
- PDLIM5 (PDZ and LIM domain 5)
- RPL28 (ribosomal protein L28)
- RIN2 (Ras and Rab interactor 2)
- SAMD5 (sterile alpha motif domain containing 5)
- INPP4B (inositol polyphosphate-4-phosphatase type II B)
- MYO1D (myosin ID)
- RPL37 (ribosomal protein L37)

Set: Ivermectin_LS 180
Ivermectin perturbation in LS 180 cell line (Tahoe Therapeutics)
